Organism: Mus musculus
Source: Enrichr library RNAseq Automatic GEO Signatures Mouse
Set type: genes differentially expressed between conditions of a GEO RNA-seq study

Up-regulated or higher (250):
Ciita, Cybb, Lpcat2, Moxd1, Sp140l2, Iigp1, H2-Aa, Ctsc, H2-D1, Litaf, Smc4, Prc1, Rac2, Ifi30, Nusap1, Ugdh, Rps20, Ssr4, Cytl1, Cenpf, Ifit3, Gbp8, Gm15097, Csta2, Gjc3,
Cd14, Rps27l, Prrx1, Ifitm3, Oas1a, S100a11, Ctss, Gm2012, Ca6, Anln, Rps3a2, Ms4a6c, Cd74, Jaml, Rps12l1, Pclaf, Gbp3, Ccl12, Cdk1, Ly86, Psmb9, Adgrg6, Lrrc8d, Nme2, Tagln2,
Gm2030, Noct, Ifit1, Ifi44, Aurka, Plp2, Ifi27l2a, Rack1, Zbp1, Gm773, 3830403N18Rik, Gbp10, Gbp6, Ctla2a, Itih5, Ormdl2, Gtsf1, Plagl1, Lyz2, Ifit3b, Ddx39a, Ash2l, Lgals3, Tm4sf1, Xlr,
Sgip1, Msn, Ezh2, H2-Eb1, Mpeg1, Gvin2, Polr2l, BC023105, Ifi211, F830016B08Rik, Rpl22, Plaat3, Rigi, C1qb, Sp140, Gm8126, Gm10230, Rplp0, Mthfd2, Gbp9, Psme1, Anxa1, Timp1, Cp, P2ry10,
Has2, Gm9732, Cenpa, Cd63, Lgals9, Irgm2, Ly6c2, Bst2, Grn, Rpl10, Tpx2, Akr1b8, Dcaf8l, Ckap2l, Abhd2, Irf1, Psme2, Cnn3, Ly6e, Bcl2a1b, Gbp4, Pbk, C3ar1, Stt3a, Csn3,
Lcp1, Col11a1, Usp18, Ube2l6, Tnnt3, Impdh2, Prickle3, Oasl2, Uaca, Cnmd, Skap2, Cyct, Myl12a, Dlgap5, Serpina3n, AC125149.3, Cxcl10, Fcgr3, Rbm3, Stat1, Hells, Dbi, Igtp, Gm12185, Depdc7,
Rps12-ps3, Gm12250, Plac8, Plod2, Mad2l1, C1qc, Hmgb2, Tnfaip8, Iigp1c, Ifi35, Cks1b, Nup37, Coro2a, Tcf12, Nmi, Smc2, Gbp2, Rrm1, Cks2, Lbh, Mtap, Gbp7, Ctsh, Lgals3bp, Top2a,
Fn1, Ccnd1, Lpar4, Cnn2, Apobec3, Rfx6, Sncaip, Col9a1, Fcer1g, Col3a1, Arpc1b, Magea13, Col2a1, Nup43, Ifi47, Anxa5, Ccnb1, Vim, Eef1d, Cd44, Cnih4, Sec61g, Fcgr2b, Eno3, Anxa2,
Igkc, Irgm1, Il18bp, Apol9b, Cenpe, H2-Ab1, Insl6, Dppa4, Lgals1, Cd52, Hmmr, Prkg2, Rpl10-ps3, Casp12, Dynlt1f, Lima1, Coxfa4l3, H2-T10, Tyms, H2-K1, S100a6, Clic1, Tpm4, Slfn2, Plin2,
Rtp4, Rpsa-ps10, Kif23, Psmb8, Ly6a, C4b, Gm12901, Xlr3c, H2-T22, B2m, Birc5, Lcn2, Herc6, Kif24, Rccd1, Iqgap1, Slc38a6, H2-DMa, Gm904, Bub1, Gpnmb, Uhrf1, Paics, Sox6, Eif2ak2

Down-regulated or lower (250):
6430548M08Rik, Adcy2, Adcy8, Adgrl1, AI593442, Ak5, Akap5, Alcam, Amph, Ank2, Ank3, Ap3b2, Apbb1, Aplp1, Asic2, Astn1, Atcay, Atp1a3, Atp6v1b2, Atp6v1g2, Basp1, Bdnf, Bex2, Bex3, Bmerb1,
Brinp2, Btbd8, C1ql3, C77370, Ca10, Cacna2d1, Cadm1, Cadps, Calm3, Caln1, Cap2, Cbarp, Cbr1, Ccl27a, Cdk5r1, Celf4, Cend1, Cfap90, Chchd6, Chgb, Cnih3, Cnr1, Cnrip1, Cntn1, Cntn4,
Cntnap2, Cplx2, Cpne4, Cpne6, Crmp1, Cul9, Cx3cl1, Cyfip2, Cyria, D430041D05Rik, Dcaf12l1, Dgkb, Diras2, Dnajc6, Dpp10, Elavl2, Elavl4, Elp6, Eno2, Epha5, Epha7, Fam81a, Fbxw7, Fgf12, Frrs1l,
Fstl5, Fxyd6, Rufy3, Gabarapl1, Gabra1, Gabra2, Gabra5, Gabrb1, Gabrg2, Gad1, Gap43, Gdap1l1, Gnai1, Gnao1, Golga7b, Gpm6a, Gpr22, Gria1, Gria3, Grin2a, Hcn1, Hpcal4, Ildr2, Kcnd2, Kcnf1,
Kcnj3, Kcnma1, Kif5c, Klhl23, Ldb2, Lgi2, Lin7a, Lingo1, Lmo3, Lrrc17, Lrrc4c, Lsamp, Lypd1, Map1b, Map2, Map7d2, Mapk10, Mapt, Mef2c, Mfge8, mt-Nd3, Mtfp1, Myt1l, Napb, Nat14,
Ncam1, Ndn, Ndrg3, Ndrg4, Necab1, Nefl, Nefm, Nell2, Arc, Nptxr, Nrcam, Nrip3, Nrn1, Nrsn1, Nrxn1, Nrxn3, Nsf, Nsg2, Ntm, Olfm1, Opcml, Parp6, Pbld2, Pcdh19, Pcdh9,
Pclo, Pde1a, Pgap4, Pgm2l1, Pgrmc1, Phf24, Pja1, Ccn3, Pnma2, Pnma8a, Ppfia2, Ppm1l, Ppp1r1a, Ppp2r2b, Prkacb, Prkar1b, Prkar2b, Prkce, Prl, Prmt8, Prxl2b, Psd3, Ptn, R3hdm2, Rab27b,
Rab3c, Rab6b, Ralyl, Rap2a, Rasgrf1, Rasgrp1, Rbfox1, Rgs4, Rgs7, Cck, Rph3a, Rtn1, Rtn3, Scn2a, Scn8a, Sez6, Sgtb, Sh3gl2, Shank1, Shank2, Slc12a5, Gda, Slc7a14, Smarca1, Snap91,
Snca, Snrpn, Sphkap, Sst, St6galnac5, Stmn2, Stmn3, Stxbp1, Sult4a1, Susd4, Sv2a, Svop, Sybu, Syn1, Syn2, Synb, Syngr3, Synpr, Syp, Syt1, Syt13, Syt5, Tcaf1, Tenm2, Thrb,
Thy1, Tln2, Tmeff2, Tmem178b, Tmem179, Tmem59l, Tmx4, Tppp, Trim6, Trpc4ap, Tspan7, Tspyl5, Ttc3, Ttll7, Tuba4a, Unc5d, Vamp2, Vsnl1, Vstm2a, Vxn, Wasf1, Wasf3, Zan, Zcchc18, Zyg11b

Gene list: Phenotyping Diverse Syngeneic Immunologically GSE151414 3
Study: GSE151414
